Gene set: biperiden-2460
Species: Homo sapiens
Database: Harmonizome dataset CMAP Signatures of Differentially Expressed Genes for Small Molecules
Set type: small molecule perturbation
Association: gene-small molecule associations by differential expression of gene following small molecule perturbation
Measurement: gene expression by microarray

Increased expression (98):
- TYMP (thymidine phosphorylase)
- PEX10 (peroxisomal biogenesis factor 10)
- GOSR2 (golgi SNAP receptor complex member 2)
- ZFYVE9 (zinc finger FYVE-type containing 9)
- MIOS (meiosis regulator for oocyte development)
- NFKBIB (NFKB inhibitor beta)
- IFT27 (intraflagellar transport 27)
- RNASE3 (ribonuclease A family member 3)
- LTB4R (leukotriene B4 receptor)
- BEGAIN (brain enriched guanylate kinase associated)
- ZNF154 (zinc finger protein 154)
- BRF1 (BRF1 general transcription factor IIIB subunit)
- ADGRG2 (adhesion G protein-coupled receptor G2)
- MRPS12 (mitochondrial ribosomal protein S12)
- IFT54 (intraflagellar transport 54)
- CCSER2 (coiled-coil serine rich protein 2)
- BMP7 (bone morphogenetic protein 7)
- NPC1 (NPC intracellular cholesterol transporter 1)
- PLK4 (polo like kinase 4)
- SYK (spleen associated tyrosine kinase)
- RAB6A (RAB6A, member RAS oncogene family)
- FBLN1 (fibulin 1)
- ACOX1 (acyl-CoA oxidase 1)
- RAB40A (RAB40A, member RAS oncogene family)
- PCDHGB5 (protocadherin gamma subfamily B, 5)
- TBXT (T-box transcription factor T)
- NUP54 (nucleoporin 54)
- KRT8P12 (keratin 8 pseudogene 12)
- PAFAH2 (platelet activating factor acetylhydrolase 2)
- DNMBP (dynamin binding protein)
- NEK9 (NIMA related kinase 9)
- TRD (T cell receptor delta locus)
- KCNJ5 (potassium inwardly rectifying channel subfamily J member 5)
- GPR176 (G protein-coupled receptor 176)
- RXRB (retinoid X receptor beta)
- UTP18 (UTP18 small subunit processome component)
- TAT (tyrosine aminotransferase)
- GNAQ (G protein subunit alpha q)
- FBXO31 (F-box protein 31)
- XIAP (X-linked inhibitor of apoptosis)
- PPP1R26 (protein phosphatase 1 regulatory subunit 26)
- NADK (NAD kinase)
- CACNG4 (calcium voltage-gated channel auxiliary subunit gamma 4)
- CEND1 (cell cycle exit and neuronal differentiation 1)
- SLC1A3 (solute carrier family 1 member 3)
- CLEC3B (C-type lectin domain family 3 member B)
- KCNS1 (potassium voltage-gated channel modifier subfamily S member 1)
- LARS2 (leucyl-tRNA synthetase 2, mitochondrial)
- HOXB9 (homeobox B9)
- CD248 (CD248 molecule)
- NUP188 (nucleoporin 188)
- HOMER3 (homer scaffold protein 3)
- TPM3 (tropomyosin 3)
- SLC6A6 (solute carrier family 6 member 6)
- LSM4 (LSM4 homolog, U6 small nuclear RNA and mRNA degradation associated)
- SNAPC3 (small nuclear RNA activating complex polypeptide 3)
- MYBPC3 (myosin binding protein C3)
- NF2 (NF2, moesin-ezrin-radixin like (MERLIN) tumor suppressor)
- ZNF37BP (zinc finger protein 37B, pseudogene)
- IL1RN (interleukin 1 receptor antagonist)
- CNPPD1 (cyclin Pas1/PHO80 domain containing 1)
- CRHR2 (corticotropin releasing hormone receptor 2)
- EIF1 (eukaryotic translation initiation factor 1)
- MLXIPL (MLX interacting protein like)
- AP4E1 (adaptor related protein complex 4 subunit epsilon 1)
- RAB3GAP2 (RAB3 GTPase activating non-catalytic protein subunit 2)
- LIG3 (DNA ligase 3)
- MRNIP (MRN complex interacting protein)
- IQCK (IQ motif containing K)
- RHOD (ras homolog family member D)
- GPR132 (G protein-coupled receptor 132)
- SYNC (syncoilin, intermediate filament protein)
- CCDC85C (coiled-coil domain containing 85C)
- B9D1 (B9 domain containing 1)
- SS18 (SS18 subunit of BAF chromatin remodeling complex)
- UBR2 (ubiquitin protein ligase E3 component n-recognin 2)
- ZFHX4 (zinc finger homeobox 4)
- TAF13 (TATA-box binding protein associated factor 13)
- KIF1A (kinesin family member 1A)
- EPN1 (epsin 1)
- IFT122 (intraflagellar transport 122)
- DIO2 (iodothyronine deiodinase 2)
- SHB (SH2 domain containing adaptor protein B)
- GPR137 (G protein-coupled receptor 137)
- ZMIZ2 (zinc finger MIZ-type containing 2)
- SEC24D (SEC24 homolog D, COPII component)
- NDRG3 (NDRG family member 3)
- PARP12 (poly(ADP-ribose) polymerase family member 12)
- KAT8 (lysine acetyltransferase 8)
- SPPL2B (signal peptide peptidase like 2B)
- MNMIP1 (manchette microtubule inner protein 1)
- IL6R (interleukin 6 receptor)
- CYP17A1 (cytochrome P450 family 17 subfamily A member 1)
- MYL10 (myosin light chain 10)
- TEC (tec protein tyrosine kinase)
- NOX1 (NADPH oxidase 1)
- APBB2 (amyloid beta precursor protein binding family B member 2)
- FCN2 (ficolin 2)

Decreased expression (98):
FBP1, FAM131A, LOC257152, FGL1, ZNF493, VPS9D1, ERN2, APOLD1, GOLGA2P5, LZTS3, TICAM1, RTL8C, ITGA10, GK2, NBR2, LY6D, LAX1, TIMP2, TMBIM1, PKIG, UNC119, IL2, OPLAH, UBTD1, PIM2,
SGCG, ZNF428, HOXA5, UBQLN4, KLHL36, PIGZ, AMH, CD34, CYP2W1, RCAN3, DOK5, SLC44A1, GRB7, IFT70A, KLHL28, GNG7, STK16, IFNA14, ST8SIA5, HRH2, HIVEP3, COLQ, GRIP2, FMOD, IFI6,
ZNF749, SLC67A1-AS, FCHO1, ZCWPW1, MIR22HG, PADI1, GAS6, GABRA2, WNT16, VEZT, VEGFC, RAMP1, IHH, TRDMT1, SH2D4A, FKBP9, RFNG, VPS50, PLEKHA1, QPCTL, TSC22D4, SUV39H2, EMID1, TMEM254, GNRH1,
RNF126P1, FGF22, TAGLN, REC8, PGGHG, CIDEC, CNTLN, DGCR11, CEACAM4, LHFPL2, H1-4, SLC5A2, CLCN6, PIP, CAMTA1, EMILIN2, GPX2, NCKAP1L, STAG3, APH1B, ZBTB38, KCNMB3, MCTP2
